Silenced gene: PGGHG
Species: Homo sapiens
Database: CM4AI KOLF21J CRISPRi Gene Perturbation Atlas, Harmonizome

Up-regulated genes (247):
APOBEC4, SULT1E1, DNAJC22, CLEC12A, KLK15, PRR15L, NUDC, SIM1, ZNF43, MCC, STMN4, FAM114A1, DCAF12L2, SHMT1, CRELD1, OTOL1, FZD1, GPR35, NLRP10, OR2L5, FAM131A, PLSCR2, ARHGAP20, DDN, CCDC116,
KRT17, WNT10B, TREML1, GARIN1A, STRA8, MUSK, CABP4, RPL7L1, TF, PLA2G4E, LRCH2, CDK3, LGI1, CD5, LAMB2, TRIM55, C10orf71, SLC25A26, MYZAP, GPR55, OTOP2, TRAPPC3L, SLC6A2, PI4KA, ACADSB,
PDF, RALYL, SPRN, RNASE11, LILRA6, ADAD2, UBE2E1, MCPH1, JSRP1, TDRD3, SLC17A8, SLC39A2, HES2, PDCL3, PPP1R3G, IL5, C10orf67, LRRC31, SCNN1B, ZNF91, PPP3CC, ADNP2, UGT2B4, MMP20, TLR9,
SCRT1, PSG7, SLC35E2B, TMEM119, ZNF879, NOTCH2NLB, RWDD3, TPSD1, ZNF729, LY96, SLAMF1, GUCY1A1, LMNTD2, TGS1, DNAJC10, ACTR3C, HTATSF1, MYCN, ITSN1, TCEA3, SCN10A, ITGB7, SMIM31, ERAS, TAF7L,
HACD2, HOXB3, P2RX3, SERTM2, PITX1, KCNK2, DNAH8, SIAH3, PGCKA1, STRADA, FUT6, APOH, KCNT1, PCDHGB2, ACSM4, LMOD2, GOLGA6B, MLN, DRC7, TMEM215, KIAA0408, MAP1LC3C, PTK7, PCDHGA12, CTR9,
TMEM225B, LIX1, ARHGEF10, ANKRD33, CLDN22, IHH, RERGL, TMF1, FAM153A, PROZ, PCDHB12, DPAGT1, SIGLEC9, MRPL9, MMUT, ZNF417, CKM, CXorf58, ITGAL, TRIM74, DGLUCY, ZNF607, BACE1, C4BPA, SP5,
GPR174, SPATA31C1, TNFRSF19, NGB, TTLL8, HEPACAM, ITIH6, GOLGA6L10, RESP18, H4C14, ZNF320, MR1, TPSB2, ZNF705D, MT4, KIF4B, H3C13, AQP6, ARHGAP40, ZNF718, GNG5B, HCST, TRPM1, PRR7, NLRP14,
PDYN, SLC10A6, TAS2R10, TBX21, TCHH, RASL10A, NRGN, ADGRF5, GMFG, IDI2, NRM, H2AC13, SLC7A9, PSG8, PSKH2, HSPB9, PMF1, HBZ, CAPN11, NR2F2, ARL11, ZC3H11D, TRIM60, ZCCHC12, PCDHA8,
PTGER2, MYOC, SIGLEC5, MPPED1, TAS2R19, VXN, PTPRH, LHFPL7, TDG, CCDC185, MUC15, OVGP1, PHACTR2, GSKIP, PIR, HHLA2, EGFLAM, MRPS18C, CARD9, PRICKLE4, DMRT2, APBA2, CPA4, PCED1A, KRTAP13-4,
AHSG, BANF1, AMN, IMPG1, ATRAID, C10orf90, DENND2B, GOLGA7B, HTR1E, OR5B2, ITGB2, CIMIP4, SLC2A7, SLC7A4, SPDEF, NQO1, ENTPD8, GJA4, ATL3, ASPA, SLC45A2, TPPP
